MCF7 DAPHNETIN 100NM 24H
Homo sapiens, Enrichr library Sciplex Drug Perturbation Signatures 2025

Set type: genes differentially expressed after treatment with a drug or compound
Resource: https://jaspar.elixir.no/

Up-regulated or higher (499):
ABHD12, ABHD2, ACSL3, ACTG1, ADGRG6, ADNP2, AGO3, AGR3, AHNAK, ANK3, ANKRD13C, ANO6, AP1G2, APBB2, APEX1, APOD, APRT, AREG, ARHGAP11A, ARHGAP29, ARHGAP5, ARID2, ARID3A, ARIH1, ARL3,
ARPC2, ARSG, ARTN, ASAP2, ASTN2, ATG7, ATMIN, ATP1A4, ATP2B1, ATP2C1, ATP5MC1, ATRNL1, ATRX, ATXN3, ATXN7L3B, BABAM2, BARD1, BAZ2B, BBS4, BBX, BCAR3, BCAS1, BCL9L, BLTP1, BMP7,
BMPR2, BRD2, BRD4, BUB3, CADM1, CALM2, CALR, CAMK1D, CAND1, CAP1, CAPNS1, CAPZB, CBFA2T2, CBX5, CCDC170, CCDC57, CCND1, CCSER1, CD164, CD9, CDC42BPB, CDPF1, CDR2, CDT1, CDYL,
CENPB, CEP350, CERS6, CHCHD2, CHML, CHPF, CHURC1, CINP, CLDN3, CLIP1, CLSTN1, CLU, CMBL, CNKSR3, CNOT1, COBL, COL4A5, COX5B, COX8A, CPA6, CSDE1, CSE1L, CST3, CTNNA1, CTNND2,
CTR9, CUTA, CUX1, CXXC5, CYP20A1, CYRIB, DAAM1, DCAF7, DCDC2, DDI2, DDX24, DENND4C, DHCR7, DIP2B, DOCK1, DSCAM, DSPP, DSTN, DSTYK, DTNBP1, EDF1, EEA1, EEF1A2, EEF2, EHBP1,
EHMT2, EIF5AL1, EIF6, ELOVL2, EML5, EMP2, ENOX2, EPHA4, ERBB3, ERC2, ERGIC3, ERP44, EVL, EXOC6B, FAM117B, FAM120A, FAM174B, FBXL17, FBXO11, FCHSD2, FHIT, FMN1, FOS, FOXA1, FOXK2,
FOXN3, FREM2, FRS2, FZR1, GAB2, GALNT2, GAN, GART, GID8, GNA14, GNAS, GNB1, GNPTAB, GNS, GOLGB1, GPATCH2, GPATCH4, GPRC5A, GRAMD1A, GREB1L, H1-10, H3-3B, HEATR6, HIPK3, HNRNPA1,
HNRNPR, HNRNPU, HSP90AB1, HSPA4, HSPB1, IFI6, IFT74, IGFBP5, IL13RA1, INO80, IQGAP1, IQSEC1, ISG20L2, ITGB4, ITPK1, ITPR2, IWS1, JARID2, KANK2, KANSL1, KAZN, KCNK15, KDM5B, KDM6A, KHSRP,
KIDINS220, KMT2E, KPNA3, KRT8, KRTCAP3, LAMTOR1, LARP1, LATS1, LDLR, LDLRAD4, LGALS3BP, LIN7A, LMBR1, LMX1B, LOC102724023, LOC112694756, LONRF2, LPGAT1, LRPPRC, LRRFIP1, LSR, MACC1, MALRD1, MAST3, MAVS,
MED12, MESD, METTL16, MICU2, MIPOL1, MLEC, MPP2, MPP7, MPRIP, MRPL13, MRPS5, MTDH, MUC16, MYBL2, MYO16, MYO1E, MYO9A, NAA38, NALF1, NAP1L4, NAV2, NCKAP5, NDFIP1, NDUFAF6, NFE2L1,
NFIB, NHS, NIPBL, NOL10, NR2F2, NR3C1, NRAS, NRCAM, NRIP1, NRP1, NUCB2, NUFIP2, NVL, ODF2, OSBPL10, OSBPL9, P2RX4, PABPC1, PACS1, PAPSS2, PARN, PATJ, PBX1, PCED1B, PCM1,
PCMTD1, PCMTD2, PCSK6, PCYOX1, PDAP1, PDCD6, PDE8A, PDIA3, PDIA6, PEBP1, PFDN5, PIEZO1, PIK3CB, PITPNC1, PKP4, PLEC, PLXNA4, PLXND1, POGZ, POLG2, POTEF, PPIC, PPP1CA, PPP1R12A, PRKCA,
PRKCI, PRKCSH, PRLR, PRR11, PSEN1, PSMD6, PSMD8, PTMA, PTMS, PTP4A2, PTPN12, PTPRF, PXDN, PXMP4, QSER1, RAB10, RAB31, RAB5A, RACK1, RAD23B, RALGAPA1, RALGAPB, RB1CC1, RDX, RERE,
REST, RETREG1, RHOA, RHOF, RHPN2, RLF, RNF150, ROBO1, RPAP2, RPL10A, RPL12, RPL13A, RPL15, RPL18, RPL23A, RPL27, RPL28, RPL30, RPL32, RPL35, RPL36, RPL36A, RPL37, RPL37A, RPL39,
RPL6, RPL7A, RPLP0, RPS10, RPS11, RPS15A, RPS16, RPS18, RPS19, RPS2, RPS24, RPS27, RPS27A, RPS27L, RPS28, RPS3, RPS6, RPS7, RPS8, RRBP1, RRP1B, RSL24D1, S100A10, SASH1, SATB2,
SCD, SCUBE2, SDAD1, SDC4, SDK1, SEC62, SEC63, SEL1L, SEMA3C, SERINC5, SET, SF3B1, SGCG, SHANK2, SIL1, SKAP2, SKIL, SLC11A2, SLC19A1, SLC24A3, SLC2A1, SLC30A6, SLC35E1, SLC38A1, SLC38A10,
SLC38A2, SLC39A6, SLC66A3, SLC7A2, SLC7A6, SMAD3, SMARCC1, SMG6, SMIM14, SMIM7, SNF8, SNX14, SOCS4, SON, SORT1, SOX4, SPG11, SPPL3, SPTBN1, SPTLC2, SRGAP1, STC1, STX5, SUCO, SULF2,
SUMF1, SURF4, SYTL2, TACC2, TANC2, TAPBP, TASOR2, TBC1D5, TBL1XR1, TBX2, TCEAL6, TGFB1, TGOLN2, TLE5, TLK1, TM7SF2, TM9SF2, TMBIM6, TMED10, TMEM131, TMEM150C, TMEM167A, TMEM192, TMSB4X, TNRC6B,
TPM1, TPM4, TPT1, TRIM56, TRIP12, TRIQK, TSG101, TSPAN31, TTC1, TTC28, TTC3, TTC7B, TUG1, TXN2, TXNIP, TYW1, UBB, UBE2H, UBE2I, UBE2R2, UBR4, UBTF, ULK1, USF3, USP22,
UTRN, VANGL1, VEZF1, VPS13B, VPS13C, VPS72, WIPF1, XIAP, XKR6, XPR1, XRCC5, YWHAZ, ZBTB20, ZBTB37, ZDHHC9, ZFP36L2, ZHX3, ZKSCAN1, ZNF106, ZNF217, ZNF251, ZNF703, ZNRF1, ZXDC

Down-regulated or lower (499):
AACS, ABCA5, ABCC5, ABHD18, ABR, ACACA, ACBD6, ACER3, ACTR1A, ACVR1, ADAR, ADGRL1, AGR2, AK1, AKAP11, AKIRIN1, ALCAM, AMBRA1, ANAPC16, ANKRD11, ANKRD17, ANKRD50, ANP32B, AP1G1, AP2A1,
APPBP2, AREL1, ARHGAP10, ARID1A, ARID4A, ARL6IP1, ARPC3, ARPC5L, ARRB1, ASH1L, ASPM, ATAD2, ATAD2B, ATG5, ATL2, ATP1B3, ATP6V1A, ATP9A, ATRAID, ATXN2, BAG6, BAZ1A, BCAS3, BCAS4, BCL2,
BLTP2, BPTF, BRAF, BRCA1, BRCA2, BRI3BP, BRIP1, BRWD1, BSG, CACUL1, CADPS2, CAMK2D, CAPN7, CBL, CBX4, CCNI, CDC27, CDC73, CDK13, CDK17, CENPF, CENPN, CENPP, CEP128, CGGBP1,
CHD1L, CHD6, CHD8, CHD9, CKAP5, CLASP1, CLDN7, CLPTM1, CLSTN2, CMC2, CMIP, CMSS1, CNOT10, CNOT2, COBLL1, COPE, COQ10B, COX5A, COX6A1, COXFA4, CRYBG1, CTSD, CWC27, CYBA, DCPH1,
DCTN4, DDX56, DENND5A, DGKH, DHX15, DHX57, DHX9, DIDO1, DIP2C, DLC1, DMTF1, DNAJC2, DNAJC7, DNMBP, DNMT1, DOCK5, DOCK9, DOP1B, DROSHA, DTNA, DTNB, DYNC1H1, E2F3, EHMT1, EIF3A,
EIF3E, EIF3H, EIF4G1, ELAPOR1, ELF2, EMC3, EMCN, EPCAM, ERC1, ERN1, ESR1, ESRP1, EVPL, EXOC2, F11R, FA2H, FAM193A, FAM222B, FAM234A, FANCI, FANCM, FBXL18, FBXL20, FBXO34, FBXW7,
FNBP4, FOXK1, FOXP1, FRYL, GALNTL6, GATA3, GATAD2B, GFRA1, GGA2, GLO1, GLYR1, GNA12, GNAQ, GNGT1, GPATCH8, GPC6, GREB1, GRHL2, GSE1, GSK3B, GSR, GTF2IRD1, GTF3C1, GTF3C2, H4C3,
HDLBP, HECTD1, HECTD4, HECW2, HMGB1, HNRNPF, HOOK2, HS6ST3, HSP90AA1, HSPA9, HSPD1, HSPH1, HUWE1, IBTK, IDH2, IGF1R, IGFBP4, ILF3, INPP4B, INTS2, INTS8, ITGAV, ITPRID2, JMJD1C, KAT6A,
KAT6B, KDM2A, KIAA0319L, KIAA1958, KIF1B, KMT2C, KPNA1, KRT18, KRT19, KTN1, LLGL2, LPCAT1, LRBA, LRCH1, LRP1B, LUC7L, MACROD2, MAP3K3, MAPK6, MAPK9, MASTL, MBD5, MBOAT1, MBTD1, MCM3AP,
MCU, METTL2A, MGAT5, MKLN1, MLLT10, MMAB, MON2, MORC2, MROH1, MRPS11, MRTFA, MRTFB, MSH3, MSI2, MTCH2, MTCL2, MYO1B, MYO5C, NARS2, NCEH1, NCOA3, NCOA6, NCOR1, NDUFB9, NDUFS1,
NDUFS5, NDUFS6, NELFCD, NEMF, NF1, NF2, NFXL1, NHERF1, NHSL1, NMD3, NOL11, NOS1AP, NOSIP, NPDC1, NPRL3, NR2C2, NR6A1, NRG3, NSD1, NSD2, NSMCE2, NT5C2, NTMT1, NTN1, NUCB1,
NUDC, NUMB, NUP107, NUP160, NUP58, NUP98, NXNL2, OCIAD1, OLA1, PAICS, PAN3, PARD6B, PCDHB16, PCNP, PCNT, PCNX1, PCNX4, PDCD10, PDCD4, PDE6D, PDS5A, PDS5B, PDXK, PDZRN3, PEMT,
PHIP, PIGB, PIP5K1A, PLEKHA5, PLEKHA7, PLEKHA8, PLPP3, POLA1, PPIB, PPM1D, PPM1H, PPP1R10, PPP1R13B, PPP2R5C, PPP2R5E, PPP4R3A, PPP6R2, PPP6R3, PRDM2, PRKCE, PRKD2, PRKDC, PRNP, PRP4K, PRPF40A,
PRPF40B, PSMA3, PSMA7, PSMC6, PSMD14, PTEN, PTPRJ, PUM1, PUM2, PUM3, PXMP2, R3HDM1, RAB11FIP3, RAB22A, RABEP2, RABGAP1, RAD51B, RAD51C, RAD9A, RALY, RANBP9, RASAL2, RBBP5, RBL1, RBM14-RBM4,
RBM25, RBM4, RBM5, RBMX, RBPMS, RC3H1, RC3H2, RDH11, REV3L, RFWD3, RHOBTB3, RNASE12, RNF130, RNF213, RNGTT, ROCK2, RPRD1A, RPS6KB1, RTN4RL1, SAMD1, SAP130, SAP30BP, SCAI, SCAMP3, SCARB2,
SCFD1, SEC11A, SEC23A, SEC24D, SEC31A, SECISBP2, SEPTIN9, SERP1, SETD5, SHMT1, SIPA1L1, SKA2, SLC12A2, SLC20A2, SLC25A24, SLC25A37, SLC25A43, SLC27A4, SLC33A1, SLC39A11, SLC9A1, SLF2, SLMAP, SMAD6, SMCHD1,
SMURF2, SMYD4, SND1, SNX29, SPATS2L, SPG7, SPOP, SPOPL, SQLE, SRBD1, SREBF1, SRPK2, SRSF10, SSBP3, STARD13, STAT3, STC2, STIP1, STK24, STRBP, STX12, STX8, TADA3, TAF15, TAF4,
TAMM41, TANK, TAX1BP1, TBC1D16, TBC1D9, TCERG1, TCF12, TCF25, TCF7L2, TEAD1, TET3, TGFB2, THSD4, TMEM120B, TMEM132A, TMOD3, TMX1, TNPO2, TNRC6A, TOGARAM1, TOM1L2, TOR1AIP2, TP53, TPI1, TRAM1,
TRAPPC8, TRIM28, TRIM33, TRPS1, TUBB4B, TUBD1, TXNDC12, TYW1B, UBA6, UBE2D3, UBE2K, UBE3A, UBR1, UBR3, UGDH, ULK4, UPF2, UQCRH, USP32, USP42, VAPB, VAV2, VPS8, VWA8, WDR59,
WDR62, WIPI2, WWC1, WWOX, WWP2, ZBTB35, ZBTB46, ZC3HAV1, ZCCHC7, ZFAND3, ZFHX3, ZFP64, ZHX2, ZMYM2, ZMYND8, ZNF124, ZNF277, ZNF292, ZNF518A, ZNF611, ZNF638, ZNF785, ZNRF3, ZRANB3
